Set: CPC006 MCF7 24H-ku 0060648 trihydrochloride-10.0
Species: Homo sapiens
Database: Enrichr library LINCS L1000 Chem Pert
Set type: genes differentially expressed after treatment with a drug or compound
Resource: https://clue.io/

Up-regulated or higher (213):
CYBB, CACNG5, KAT7, CALU, CDC45, PROM1, GCLC, ATN1, SORBS3, AMACR, GSTA3, PDLIM2, IGSF9B, GZMH, HNF4G, CD2AP, MIA2, NPHP4, ITPR1, BCL7C, ALDH3A1, OSGIN1, DPM2, FBXL6, RASGRP2,
EI24, COPZ2, DSTNP2, INPP5D, PLPBP, TEAD3, CTSB, CEP104, ENDOU, DCTD, TAF4, UBQLN2, CAPRIN1, B3GALT4, SKIC2, KRIT1, POU5F1P4, CDC42BPA, DICER1, ARHGAP6, NOX4, CCND2, ITGB1BP1, PLEC, ARID5B,
APOE, PACSIN3, CAV2, CAPN10, CTSL, ADIPOR2, KCNF1, IFT122, ARG2, DPT, DBP, ADCY3, BTN3A3, RTCB, CYP2C18, GNA11, EDEM2, CTNNAL1, HCRT, EDAR, ENPP1, HECA, TBC1D1, HIC2, AMDHD2,
AASS, HOXD1, HMX1, CCDC90B, ZNHIT6, RARB, CYP2R1, ENSA, CAPG, ESM1, GTF2H3, MTHFD2, VCAM1, ETV2, CTAGE11P, BTG1, ICAM2, CNTNAP2, CPB2, ITGB1, CCR1, WSB1, IQGAP1, ZNF783, COL2A1,
IRS4, CCHCR1, ADIPOR1, DNMT3L, GET3, HOMER2, RAD50, AICDA, DYNC1LI2, DYRK2, CEP68, KCNJ12, IDUA, FAM234B, DCAF11, DKFZP434A062, CCNA2, ZNF365, HAUS5, KAZN, BIRC2, ESR1, CYP2E1, HNRNPH2, BAP1,
ALDOB, NRXN2, KDM4A, CALD1, FDFT1, FAM53C, LAP3, FOSL2, ZNHIT2, RAB3GAP2, CCR9, SYNGR3, DPYSL3, GNL3L, APOF, KLHL9, CDC14B, C1orf54, SND1-IT1, RAC2, CLASP2, ACO2, ADH5, NOTCH1, DENND5B,
BIN3, HLA-DRA, TAPBPL, OGFRL1, CNPPD1, ADRA2B, GRM1, ABI2, TRAP1, WASHC3, CELF3, TLCD3A, PRPSAP2, MAPKBP1, ELP4, ABCA1, CAPN1, FAM182B, ADAM17, SPAG7, CACNA1D, C6orf120, VWA7, PPP6R1, CLU,
PNP, HTR3A, TAF1A, JAG2, PMM2, RELB, TXNRD1, KIRREL1, HMOX2, TIMM8A, COMMD8, CFH, TRIM13, CCKBR, ADCYAP1, TCP11L1, KCNK1, FOXC2, ABCB4, CARD8, GHR, TANC2, AQP1, NOP14-AS1, HCCS,
SYNRG, APPBP2, PTGES, CBX3, FRS2, AOX1, ADAM22, PKP3, DST, DNAH6, BARX1, YME1L1, CRCT1

Down-regulated or lower (201):
RPN1, CABIN1, FCMR, HADHB, ARSB, HLA-DMA, BAHD1, CASK, ASNS, GORASP2, GTF2A1, ACRV1, GABPA, FGF2, BTN3A1, RPS6, CDC14A, AMBRA1, FPGT, RRS1, CD1C, STAT5B, BCR, ASB1, GNPDA1,
TMEM242, DDOST, CMPK1, MYL9, ATP6V1A, TIMM17B, AGK, ARHGAP25, H2AZ2, NUP133, CETP, TSPAN3, CEP57, APP, ELMO1, FRAT2, ASGR1, FCAR, ADAM22, ARL1, EIF3M, AAK1, LBR, GATA3, RNMT,
WIPF2, ANXA3, ABHD2, FUBP1, GPC4, NUSAP1, DAXX, BABAM2, IKBKB, PSME2, GFI1B, ADCY2, DBN1, ATG4B, EHMT1, TENT5A, PCM1, FOLH1, ATP7A, GRIA3, EFCAB14, DSCC1, IL1B, BCAR3, HNRNPC,
BUB1, RAB3GAP1, H2BC9, CCL5, THAP11, ANKHD1, CD320, ELOC, DEGS1, CALR, AURKA, FAM215A, DDR1, TCERG1, AMD1, DCAKD, GAS7, CDKL5, CDC16, ADCY1, IKBKE, GNPAT, GMIP, SATB1, CD84,
EED, CAPN3, NR2F6, ABHD4, NISCH, ALOX12, ADGRE3, FBXO21, MROH9, AMH, CHST3, FLNB, DUSP3, ARF1, NENF, AFF1, GGTLC2, LYPLA1, ERVMER34-1, TOP2A, CCNF, MAPK13, ZC2HC1C, RRP12, GPR161,
ERAP1, ZMYM2, ZNF473, BCL6, ANKLE2, DNAJC4, ACTR5, ANKRD36BP2, AP3D1, HROB, SACK1E, COPB2, PIP4K2B, CPNE3, TFDP1, GAP43, GIP, C22orf31, OLFML2B, MAP4K4, GFRA3, TRAPPC6A, MTCL1, CD86, JMJD6,
MACF1, CNOT3, COL5A1, ACTB, GNAS, ADAM5, GRK3, NRAS, UBE3C, KIFBP, FRMPD4, ALDH6A1, CLPTM1, ADGRB1, USP7, CENPA, CAPN2, DNAJA2, DTX3, PRSS23, ALOX12B, FGFR2, CYP1A1, CBS, E2F3,
GPD2, WNT6, RFX5, FNBP1, GTPBP4, RETREG1, GPX7, CADM1, MSH6, FERMT2, CALM1, COL4A6, LAGE3, CCT5, CES3, PRB1, GPATCH3, OPLAH, FXYD3, CD47, CDC123, ST3GAL5, GUCY1A2, ARHGAP26, CDH18,
H3C11
